Organism: Homo sapiens
Source: Enrichr library LINCS L1000 Chem Pert
Set type: genes differentially expressed after treatment with a drug or compound
Resource: https://clue.io/

Up-regulated or higher (37):
- HSPA1A (heat shock protein family A (Hsp70) member 1A)
- NPR3 (natriuretic peptide receptor 3)
- MAGEA3 (MAGE family member A3)
- RHOB (ras homolog family member B)
- CD163 (CD163 molecule)
- HSPH1 (heat shock protein family H (Hsp110) member 1)
- C1QB (complement C1q B chain)
- TBC1D4 (TBC1 domain family member 4)
- DDIT4 (DNA damage inducible transcript 4)
- HSP90AA1 (heat shock protein 90 alpha family class A member 1)
- MAGEA12 (MAGE family member A12)
- FCGBP (Fc gamma binding protein)
- DKK1 (dickkopf Wnt signaling pathway inhibitor 1)
- NOP53 (NOP53 ribosome biogenesis factor)
- CACYBP (calcyclin binding protein)
- BIN1 (bridging integrator 1)
- STC2 (stanniocalcin 2)
- CCP110 (centriolar coiled-coil protein 110)
- SOX9 (SRY-box transcription factor 9)
- MAGEA6 (MAGE family member A6)
- DNAJA1 (DnaJ heat shock protein family (Hsp40) member A1)
- NEAT1 (nuclear paraspeckle assembly transcript 1)
- TTN (titin)
- HSPA8 (heat shock protein family A (Hsp70) member 8)
- RGS1 (regulator of G protein signaling 1)
- HSPB1 (heat shock protein family B (small) member 1)
- DEPP1 (DEPP autophagy regulator 1)
- HERPUD1 (homocysteine inducible ER protein with ubiquitin like domain 1)
- HSPA6 (heat shock protein family A (Hsp70) member 6)
- HOXC10 (homeobox C10)
- C1QA (complement C1q A chain)
- BAG3 (BAG cochaperone 3)
- HMOX1 (heme oxygenase 1)
- DNAJB4 (DnaJ heat shock protein family (Hsp40) member B4)
- SLC7A11 (solute carrier family 7 member 11)
- KRT23 (keratin 23)
- DNAJB1 (DnaJ heat shock protein family (Hsp40) member B1)

Down-regulated or lower (52):
PEA15, CRIP2, EIF5A, SPON1, JAG1, ATP2B1, SLCO3A1, CASP2, CAV1, SDC2, PCDH7, NIBAN1, HES1, GAS1, PA2G4, IL1R1, CCNB1, CEACAM6, CPE, INSIG1, GOLGA8B, IER3, PLAT, RBP1, ANXA1,
CEMIP, RARRES2, S100A9, CCND2, ITGB1BP1, GOLGA8A, CADM1, PRSS2, WT1, COMP, COL4A5, EIF4A1, DKK3, DHRS2, PTGDS, RRS1, CD24, CAMK2N1, CHN1, TNC, LMO3, PSMA7, AMIGO2, F3, TMSB15A,
NPIPB3, ADRB2

Set: LJP005 SKBR3 3H-radicicol-1.11
